Gene set: MGS979 Murine age9wk heart angiotensin 2 treated 1day v WT GSE59437
Species: Mus musculus
Database: Enrichr library SysMyo Muscle Gene Sets
Study: GSE59437
Set type: genes differentially expressed in disease samples or models against controls
Resource: http://sys-myo.rhcloud.com/

Up-regulated or higher (182):
Hyls1, Nqo1, Ldb3, Mybpc2, Otop2, Cd207, Fign, Plet1os, Serpinb6b, Ehd4, Klf2, Neat1, Ankrd1, Sp4, 1110002L01Rik, Csrp3, Slc38a4, Hspa1b, Dctn6, Pomp, Gpr22, Slc47a1, Spaca9, Arhgap8, Cutc,
Cd28, Smco1, Nrap, Mylip, F3, Crnde, Art5, Jak3, Nlrc5, Hspb7, 5033404E19Rik, Rcsd1, Mtus2, Depp1, Stat1, H2-K1, Ccn2, Ephx2, Smim5, Psme1, Rbm24, Kcnh2, Syde2, Pirt, C1qtnf4,
Igfbp5, Slc25a47, Ttc12, Alb, Smoc1, Cacna1g, Sgcg, A930033H14Rik, Serpine1, Manf, Fuca2, Fos, Zfp36, Cyp2d9, Dcaf6, Irx4, Psmb8, Fetub, Tapbp, Iglc1, Chil3, Fam78a, Timp1, Entpd5, Ky,
Myl12a, Mmd, Scin, Fhl1, Plscr2, Fig4, Ivns1abp, Txlnb, Ppm1k, Cd274, A930024E05Rik, Psat1, Unc45b, Cers4, Rgs2, Wnt8a, Pik3ip1, Paqr9, Dusp1, Vsig4, Fam174b, Hprt1, Angpt1, Fhod3, Srpk3,
Lad1, Slc27a1, Fam241b, Hmgcs2, Lrrc71, Perp, Iigp1, Myh7, Zfp579, Ppargc1b, Ddc, Ankrd63, Cxcl13, Wdr6, Bex1, Igha, Irgm2, Gmpr, 2610028H24Rik, Fhl2, Lclat1, Gm12185, B2m, Slitrk4, Flnc,
Tet1, Asb5, Sulf2, Lcn2, Nmrk2, Tmbim1, Colgalt2, Ms4a4b, Hycc1, Egr1, Irgm1, Lgr6, Pnpla2, Hspa5, Irx3, Top2a, Ramp1, Hnrnph3, H2-D1, Agtr1a, Erap1, Pdlim3, Tapbpl, Zfp810, Zc3h12c,
Rnf122, Lgals4, Aox1, Gab1, Saraf, Rabgap1l, Cfap65, Calr3, Pdzrn4, Tnni2, Plaat3, Hdac9, Trim63, Vstm5, Saa3, Psmb9, Psmb10, Tap1, Art3, Sorbs2, Il6, Hspa1a, Zfp11, Arid3b, Hadha,
Epha4, Uba7, Asb2, Acadm, Tmtc1, Myom2, Cxcl1
